Gene list: LY-2584702 (tosylate salt)_MIA PaCa-2
Species: Homo sapiens
Database: Harmonizome dataset Tahoe Therapeutics Tahoe 100M Perturbation Atlas
Description: LY-2584702 (tosylate salt) perturbation in MIA PaCa-2 cell line (Tahoe Therapeutics)
Set type: drug perturbation
Association: gene-drug perturbation associations by differential expression of gene following drug perturbation
Measurement: gene expression by RNA-seq

Increased expression (100):
GAPDH, HSP90AA1, FTL, RPS8, PABPC1, RPS6, LDHA, HMGA1, KTN1, MT2A, RPL12, TXNIP, B2M, JMJD1C, HSPD1, GOLGA4, TPI1, RPLP0, HSP90AB1, EIF5B, RPL17-C18orf32, PRRC2C, SEC24A, POTEF, SON,
LOC102724023, AKAP9, SLK, ESYT2, TNFRSF6B, RPS12, MSN, PHLDA1, PGK1, EIF1, FXR1, EIF4G2, RACK1, ERO1A, PFN1, BRD2, SLC25A6, ZFP36L1, DARS1, LOXL2, MINDY2, SRRM2, RPS2, ASTN2, SPAG9,
AFF4, RPL37, NIBAN2, RPL7A, IGF2BP2, SFTPA2, RPS5, WDR43, SRSF11, SETD5, RAD50, RPL18, CCNL1, HSPB1, MYADM, IFITM3, BDP1, S100A10, TTC3, VDAC1, KPNB1, EEF1A1, DNTTIP2, PCM1, MORF4L2,
RPL11, YEATS2, YWHAG, SOX9, NACA, ZNF638, UBXN4, RPL28, RLF, IBTK, TRIO, MIS18BP1, HILPDA, IARS1, RPS13, RPS6KA3, RPS27, KMT2C, RPL21, LMAN1, RPL10A, TSC22D2, LUC7L3, EEF1G, CALM1

Decreased expression (100):
- CD44 (CD44 molecule (IN blood group))
- TP63 (tumor protein p63)
- NFAT5 (nuclear factor of activated T cells 5)
- TM4SF1 (transmembrane 4 L six family member 1)
- IMMP2L (inner mitochondrial membrane peptidase subunit 2)
- HSPA5 (heat shock protein family A (Hsp70) member 5)
- PTMA (prothymosin alpha)
- AHNAK (AHNAK nucleoprotein)
- DST (dystonin)
- RASSF8 (Ras association domain family member 8)
- TMSB10 (thymosin beta 10)
- CADM2 (cell adhesion molecule 2)
- GBE1 (1,4-alpha-glucan branching enzyme 1)
- PSD3 (pleckstrin and Sec7 domain containing 3)
- RPS27A (ribosomal protein S27a)
- EHBP1 (EH domain binding protein 1)
- ZDHHC14 (zDHHC palmitoyltransferase 14)
- APP (amyloid beta precursor protein)
- BCAR3 (BCAR3 adaptor protein, NSP family member)
- UBC (ubiquitin C)
- IL1RAPL1 (interleukin 1 receptor accessory protein like 1)
- SEMA3A (semaphorin 3A)
- VCL (vinculin)
- RIGI (RNA sensor RIG-I)
- CFAP299 (cilia and flagella associated protein 299)
- EXOC4 (exocyst complex component 4)
- JUN (Jun proto-oncogene, AP-1 transcription factor subunit)
- CMIP (c-Maf inducing protein)
- CSMD3 (CUB and Sushi multiple domains 3)
- AGAP1 (ArfGAP with GTPase domain, ankyrin repeat and PH domain 1)
- SCD (stearoyl-CoA desaturase)
- SMURF2 (SMAD specific E3 ubiquitin protein ligase 2)
- ZMYND8 (zinc finger MYND-type containing 8)
- SEMA3C (semaphorin 3C)
- PRELID2 (PRELI domain containing 2)
- BICD1 (BICD cargo adaptor 1)
- TNS3 (tensin 3)
- ZC3HAV1 (zinc finger CCCH-type containing, antiviral 1)
- SDK1 (sidekick cell adhesion molecule 1)
- LPP (LIM domain containing preferred translocation partner in lipoma)
- MYOF (myoferlin)
- DDX60L (DExD/H-box 60 like)
- STAT1 (signal transducer and activator of transcription 1)
- DNER (delta/notch like EGF repeat containing)
- CANX (calnexin)
- ARB2A (ARB2 cotranscriptional regulator A)
- CFLAR (CASP8 and FADD like apoptosis regulator)
- SMYD3 (SET and MYND domain containing 3)
- ADARB1 (adenosine deaminase RNA specific B1)
- EFNA5 (ephrin A5)
- ENO1 (enolase 1)
- ARHGAP5 (Rho GTPase activating protein 5)
- DLG1 (discs large MAGUK scaffold protein 1)
- IFIH1 (interferon induced with helicase C domain 1)
- TSC22D1 (TSC22 domain family member 1)
- CLIP2 (CAP-Gly domain containing linker protein 2)
- SDC4 (syndecan 4)
- PLSCR1 (phospholipid scramblase 1)
- TTC28 (tetratricopeptide repeat domain 28)
- KDM3A (lysine demethylase 3A)
- HNRNPA2B1 (heterogeneous nuclear ribonucleoprotein A2/B1)
- ASAP1 (ArfGAP with SH3 domain, ankyrin repeat and PH domain 1)
- THSD4 (thrombospondin type 1 domain containing 4)
- PDIA4 (protein disulfide isomerase family A member 4)
- KDM4B (lysine demethylase 4B)
- DOCK1 (dedicator of cytokinesis 1)
- STK17A (serine/threonine kinase 17a)
- EEF2 (eukaryotic translation elongation factor 2)
- VMP1 (vacuole membrane protein 1)
- GNGT1 (G protein subunit gamma transducin 1)
- SQSTM1 (sequestosome 1)
- TBC1D22A (TBC1 domain family member 22A)
- KDM4C (lysine demethylase 4C)
- ARL6IP1 (ARL6 interacting reticulophagy regulator 1)
- ETV6 (ETS variant transcription factor 6)
- PARD3 (par-3 family cell polarity regulator)
- FLNB (filamin B)
- RPS29 (ribosomal protein S29)
- NPM1 (nucleophosmin 1)
- TRIM56 (tripartite motif containing 56)
- SPIDR (scaffold protein involved in DNA repair)
- INPP4B (inositol polyphosphate-4-phosphatase type II B)
- SP100 (SP100 nuclear body protein)
- SPDYA (speedy/RINGO cell cycle regulator family member A)
- FMNL2 (formin like 2)
- DOCK11 (dedicator of cytokinesis 11)
- HMGB2 (high mobility group box 2)
- DNAH14 (dynein axonemal heavy chain 14)
- HSP90B1 (heat shock protein 90 beta family member 1)
- DYNC1H1 (dynein cytoplasmic 1 heavy chain 1)
- AEBP2 (AE binding protein 2)
- DENND1A (DENN domain containing 1A)
- CUX1 (cut like homeobox 1)
- FUS (FUS DNA/RNA binding protein)
- ASAP2 (ArfGAP with SH3 domain, ankyrin repeat and PH domain 2)
- OAS2 (2'-5'-oligoadenylate synthetase 2)
- WDR27 (WD repeat domain 27)
- GLG1 (golgi glycoprotein 1)
- FOXP1 (forkhead box P1)
- FBXO11 (F-box protein 11)
